# AF-23-HJ84_1uM

Organism: Homo sapiens
Source: Harmonizome dataset NIBR DRUG-seq U2OS MoA Box Gene Expression Profiles
Set type: drug perturbation
Association: gene-drug perturbation associations by differential expression of gene following drug perturbation
Measurement: gene expression by RNA-seq

Dose=1uM, 2-(1-(4-Amino-3,5-diethoxybenzyl)piperidin-4-ylamino)benzo[d]oxazole-5-sulfonamide, Somatostatin SRIF1B (sst5) Antagonists targeting SSTR5 (Novartis, 11848679)

Increased expression (3):
LGALS3BP S100A6 PPIB

Decreased expression (3):
- PTPRK (protein tyrosine phosphatase receptor type K)
- PPA1 (inorganic pyrophosphatase 1)
- NDUFS1 (NADH:ubiquinone oxidoreductase core subunit S1)

Link: https://pubchem.ncbi.nlm.nih.gov/compound/11848679
